Organism: Homo sapiens
Source: Enrichr library LINCS L1000 Chem Pert
Set type: genes differentially expressed after treatment with a drug or compound
Resource: https://clue.io/

Up-regulated or higher (32):
ADA ADH5 APEH ASAP2 CAST CTRB2 DTX2 DUSP6 EXT1 FN1 HTR5A IER3 IL27RA ITPR1 KCNK5 KCNMA1 KCTD14 KDM4A KIF15 L1CAM LAMA2 LOX MARS1 NEU2 PIGF
PIN1P1 PRPF4 SLC29A1 SRCAP UBR7 VIPAS39 WASHC3

Down-regulated or lower (28):
OXCT1, AGPAT4, FLT1, DEPDC5, ALDH4A1, FBXW10B, RETREG2, ABCG4, PSME2, PIN1, AP3S2, INPP1, GATA3, ESRRA, FASTKD2, CRY2, ZNF586, GHITM, ATPAF2, BECN1, CAMLG, DNAJC2, FLNA, CHI3L1, CLUL1,
HEG1, RBM6, BABAM2

Set: CPC007 PC3 24H-psh 013-10.0
